Organism: Homo sapiens
Source: Enrichr library LINCS L1000 Chem Pert
Set type: genes differentially expressed after treatment with a drug or compound
Resource: https://clue.io/

Up-regulated or higher (196):
ABCA1, ACAA1, ACKR3, ADGRG2, ADH1B, ALDOC, APLP2, APOLD1, ASS1, ATF3, ATMIN, BAG3, BAMBI, BMP7, CALCOCO1, CCL18, CCL21, CCN1, CCN2, CCNE2, CCNG2, CD163, CD52, CD9, CDH11,
CDKN1A, CDKN1C, CEMIP, CES1, CFB, CHI3L1, CITED2, CLGN, CLIC5, CLU, CMAHP, COL11A1, CPM, CRABP1, CRIP1, CSRP2, CTSK, CTSL, CTSV, CXCL13, CXCR4, CYFIP2, CYP1B1, CYP26B1, DDB2,
DECR1, DNAJB9, DUSP6, EIF1AY, EMC3, EMP1, EMP3, ENO2, EPB41L2, EVI2B, FCMR, FGF9, FUCA1, FZD6, GADD45B, GAGE3, GAS1, GLA, GLRX, GLS, GNAS, GRINA, GTF2B, GULP1, H1-2,
H2AC11, H2AC25, H2AC8, H2BC12, H2BC12L, H2BC5, H2BC8, H3C10, H4C8, HECA, HERC5, HES1, HEXIM1, HEY1, HLA-DQA1, HLA-DQB1, HOXA5, HOXC6, HSP90B1, HSPA1A, ID2, IDS, IER5, IFI6, IFITM1,
IFT25, IRF7, ISG20, KDM3A, KLHL24, KRT17, KYNU, LBH, LEF1, LMO3, LPIN1, LYPD1, MAGEA1, MAGEA12, MAGEA3, MAGEA6, MAP1LC3B, MCOLN1, MDK, MERTK, MICB, MIR22HG, MMP10, MMP12, MS4A4A,
MT2A, MXI1, NCF2, NEU1, NPTX2, OAT, OSR2, PEG10, PIK3R3, PLA2G15, PLIN2, PLK2, PMAIP1, PMEL, PMP22, PNMA2, POU2AF1, PRAF2, PRSS23, PSMB9, PTN, RASGRP1, RB1CC1, RBBP6, RECQL,
RETREG2, RNF113A, RRAGD, S100A7, S100A8, S100A9, SAT1, SCPEP1, SDCBP, SEPHS2, SERINC1, SFN, SLC1A1, SLC25A4, SLC38A2, SLC67A1, SLC6A8, SNAI2, SNAPC1, SOCS1, SOD2, SPAG4, STC1, TAP1, TFAP2C,
TIGAR, TIMP3, TKTL1, TMEM158, TMEM45A, TMSB15A, TPP1, TRIB2, TRIM38, TSC22D3, TSPAN4, TSPYL2, TUFT1, TWIST1, UBE2A, UBE3B, UCP2, VEGFA, WDR45, YPEL5, ZNF12

Down-regulated or lower (177):
AUTS2, TGFBR2, SRP72, SUMO3, ANXA3, TFF1, PRSS2, LYZ, TM9SF3, SLC7A1, NPM3, POLR2I, PBX2, RAB15, LARP4B, XRCC5, STEAP1, GPX2, AHNAK, ABCE1, USP14, PPP3CA, PAICS, TCN1, CHEK2,
PRMT1, RPS5, SRM, SPARC, TCERG1, SPINK1, TFF2, AOC1, JCHAIN, ANGPT1, HMBS, FUT4, ANXA1, OLFM4, LARS1, CDCA4, CDC42, GRB14, RIOX2, UCK2, HBB, RAB25, MYC, GNAQ, RHOBTB3,
ALDH1A1, EPRS1, RAD23B, AMD1, TBC1D5, LOXL1, GMDS, LBR, AGR2, ESR1, FCGBP, AK4, SYNCRIP, NHP2, RPL22, DCPS, SPINT2, LCN2, ITGA6, IPO7, HMOX1, SPTBN1, HMGCS2, MAP7, KLF6,
TFF3, UNC13B, ANP32A, RAB4A, TPM1, AKR1C3, AKR1B10, MYOF, AARS1, MRPL12, TESC, CDKN2A, NOLC1, ANXA7, DIRAS3, LRBA, ABR, GABPB1, PTGS2, RGS4, S100P, NME4, VNN1, AP2B1, CX3CR1,
CCNF, FBL, CCNA2, CYP3A5, THBS4, COL3A1, TRAP1, ERLIN1, PRKDC, TAF15, ANXA10, JPT2, DYNC1H1, CTSE, GAREM1, IARS1, CA2, ASCC3, U2AF1, PLBD1, ACACA, MATN2, COBLL1, PITX1, PPA2,
ACP3, CLDN18, XIST, PSMG1, FERMT1, QDPR, ELAVL1, GALNT7, LGALS4, LSM6, LPAR6, KIF1B, NUP37, ALDH2, CAPN6, PPARG, CA12, CDH1, LTF, ID1, SMARCC1, CREB3L1, SERPINB1, MGLL, HNRNPAB,
SORL1, MUC5AC, CCND2, DICER1, PPA1, MAP3K5, FGFR3, SORD, MTREX, TSPAN8, MAPK13, MRPL24, ME1, LMNB2, ICMT, COL1A2, POLE2, IFRD2, TAGLN2, ALDH18A1, PAPOLA, PYCR1, DAG1, LYPLA1, KLK11,
DLK1, SERPINA1

Gene list: LJP005 HT29 24H-mitoxantrone-3.33
